GSE153836 14 V 2 FLUOXETINE MOUSE
Mus musculus, Enrichr library RummaGEO DrugPerturbations 2025

Study: GSE153836
Set type: genes differentially expressed after treatment with a drug or compound
Resource: https://rummageo.com/

Up-regulated or higher (17):
Arhgap9 Cyp2s1 Efs Helz2 Kcnip3 Mfge8 Plcg2 Prss35 S100a1 Slco2a1 Sox7 Tinagl1 Tle6 Trim47 Trpv3 ZNF839 Zp3

Down-regulated or lower (9):
- Aifm3 (apoptosis-inducing factor, mitochondrion-associated 3)
- Cox19 (cytochrome c oxidase assembly protein 19)
- Hrnr (hornerin)
- Lama4 (laminin, alpha 4)
- Mrtfa (myocardin related transcription factor A)
- Psapl1 (prosaposin-like 1)
- Rab3ip (RAB3A interacting protein)
- S100a14 (S100 calcium binding protein A14)
- Taf1 (TATA-box binding protein associated factor 1)
